BRD-K86872145
Homo sapiens, Harmonizome dataset LINCS L1000 CMAP Chemical Perturbation Consensus Signatures

Set type: small molecule perturbation
Association: gene-small molecule associations by differential expression of gene following small molecule perturbation
Measurement: gene expression by L1000 assay

Increased expression (44):
- NEK9 (NIMA related kinase 9)
- CENPA (centromere protein A)
- KIF20B (kinesin family member 20B)
- SMAD9 (SMAD family member 9)
- PLAT (plasminogen activator, tissue type)
- ZNF185 (zinc finger protein 185 with LIM domain)
- COL4A6 (collagen type IV alpha 6 chain)
- ADCY3 (adenylate cyclase 3)
- SRC (SRC proto-oncogene, non-receptor tyrosine kinase)
- PIWIL1 (piwi like RNA-mediated gene silencing 1)
- RAB21 (RAB21, member RAS oncogene family)
- TDP1 (tyrosyl-DNA phosphodiesterase 1)
- COX15 (cytochrome c oxidase assembly factor COX15)
- VPS28 (VPS28 subunit of ESCRT-I)
- IMPDH2 (inosine monophosphate dehydrogenase 2)
- TROAP (trophinin associated protein)
- KYAT1 (kynurenine aminotransferase 1)
- SNX17 (sorting nexin 17)
- SLF2 (SMC5/6 complex localization factor 2)
- ALG3 (ALG3 alpha-1,3- mannosyltransferase)
- TRAPPC12 (trafficking protein particle complex subunit 12)
- MST1 (macrophage stimulating 1)
- MEIS1 (Meis homeobox 1)
- IVNS1ABP (influenza virus NS1A binding protein)
- CCR5 (C-C motif chemokine receptor 5)
- LGALS2 (galectin 2)
- DGAT1 (diacylglycerol O-acyltransferase 1)
- ST8SIA1 (ST8 alpha-N-acetyl-neuraminide alpha-2,8-sialyltransferase 1)
- ACAD10 (acyl-CoA dehydrogenase family member 10)
- ATP5MC1 (ATP synthase membrane subunit c locus 1)
- SERPINB6 (serpin family B member 6)
- CLEC10A (C-type lectin domain containing 10A)
- ARHGAP19 (Rho GTPase activating protein 19)
- MINAR1 (membrane integral NOTCH2 associated receptor 1)
- MEIS2 (Meis homeobox 2)
- KIF15 (kinesin family member 15)
- ASAP1 (ArfGAP with SH3 domain, ankyrin repeat and PH domain 1)
- TMEM187 (transmembrane protein 187)
- BUB3 (BUB3 mitotic checkpoint protein)
- POLR3D (RNA polymerase III subunit D)
- ZC3H14 (zinc finger CCCH-type containing 14)
- AAAS (aladin WD repeat nucleoporin)
- ARMH3 (armadillo like helical domain containing 3)
- FAT2 (FAT atypical cadherin 2)

Decreased expression (35):
PCCB, TMEM53, TXNDC9, MT1X, POLR2I, PANX1, LSM5, ZFP30, CCDC69, ALPK3, SUMO4, KCMF1, SEC61G, TAF5L, ZNF536, PPP2R3A, CYB5A, NMT2, OR12D3, YTHDF2, REV1, EHD4, RBM4, HSPB7, USP7,
ZNF44, BRS3, LNPEP, MSL2, HSPB3, ADM, MSRB1, PSG5, BNIP2, RNF115
